# Myocd Overexpression Hcasms GSE77120 1

Organism: Homo sapiens
Source: Enrichr library RNAseq Automatic GEO Signatures Human
Set type: genes differentially expressed between conditions of a GEO RNA-seq study

Up-regulated or higher (250):
ABLIM1 ACOX3 ACTA1 ACTA2 ACTG2 ACTN1 ADAM19 ADAMTS4 ADD2 AHCYL1 AKAP12 AKAP6 ALDH1B1 ALPK2 ANKS1A ANLN ANTXR2 AOC3 AOPEP ARHGAP11B ARHGAP20 ARHGEF9 ATAD1 ATP11C ATP2A2
ATP2B4 BAG2 BMP2 BPGM BZW2 C1orf198 CAB39L CABYR CALD1 CAV1 CAV2 CAVIN1 CCN1 CCN2 CD24 CD93 CDKN1A CFL2 CLASP2 CNN1 CNST COL12A1 COL4A1 COL5A3 CORO6
CSMD2 CSPG4 CSRP1 CTPS1 CYB5R1 DAB2IP DDAH1 DEGS1 DENND2B DISC1 DIXDC1 DMD DMXL2 DNAAF9 DNAJC6 DUSP5 EDN1 EDNRA ELL2 ELMO2 ENAH ENTPD1 FABP3 FADS3 FAM117A
FAM124A FAM47E-STBD1 FARP1 FAS FAXDC2 FBLIM1 FBXL22 FEM1B FERMT2 FHL1 FHOD3 FILIP1 FILIP1L FITM2 FSTL3 GATM GBP2 GCH1 GLIPR2 GLUL GPR155 GSN GYPC HABP4 HACD1
HBEGF HSD17B6 HSPA2 HSPB1 HSPB7 ICAM1 IDH2 ILK INHBA INMT INTS13 INTS9 IRAG1 ITGA1 ITGA5 ITGA7 JPH2 KANK1 KCTD20 KIF5B KLHL18 KLHL23 KLHL42 KRT17 LAPTM4B
LGMN LIMS2 LITAF LMCD1 LMOD1 LRIG1 LRRFIP1 LSM11 LTBP1 MAGI1 MCAM MGAT5 MID1IP1 MMP12 MRAS MSRB1 MSRB3 MTSS2 MYH11 MYL9 MYLK MYO1D MYO1E MYOCD MYOM1
NEXN NFASC NHSL2 NIBAN1 NPPB NPTN NR4A1 NUBPL OAZ2 OPHN1 OXCT1 P2RX1 P3H2 PALLD PALM2AKAP2 PCSK7 PDE4D PDLIM3 PDLIM5 PEDS1 PKIG PLEKHO1 PLN PLP2 POLH
POPDC1 PPME1 PPP1R12A PPP1R12B PPP1R2 PRDX3 PRKAB2 PRKACB PRUNE2 PTK2B PTPN13 PTPRN PVR PYGB RASSF2 RASSF3 RDH5 REEP2 RFTN1 RNF103 RNF115 RP11-644F5.10 RUNDC1 RUSC2 SAMD4A
SBDS SCUBE3 SDC2 SELENOM SELENOW SGMS1 SHROOM3 SLC20A2 SLC25A23 SLC25A25 SLC25A4 SLC29A1 SLC8A1 SLMAP SNX30 SORBS1 SORT1 SPINT1 SPOCD1 STARD13 STIM1 STK38L SYNM SYNPO2 SYTL2
TAGLN TAP1 TEP1 TIPE3 TLN2 TNC TP53I11 TPM1 TPM2 TRPC4 TTC19 TTLL7 TTN TUFT1 TWSG1 UBASH3B UGP2 USP28 VCL VGLL3 VSIR WDR12 XRCC4 XYLT1 YWHAH

Down-regulated or lower (250):
ABCA6 ABCA8 ABCA9 ACVRL1 ADD3 ADGRL2 ADORA2B AKR1B1 AKR1C1 AKR1C3 ALAD ALDH1A3 ANGPTL4 ANPEP ANTXR1 ANXA10 ANXA4 ARHGAP29 ARHGEF3 ARMCX2 ARRDC3 ATOH8 ATP13A3 B4GALT1 BDKRB2
BICC1 BMP6 BMPER BNC2 BNIP3L C1QTNF1 C1R C1RL C1S C3 CA12 CABLES1 CCDC80 CCL2 CCND1 CD14 CD200 CD44 CD47 CDC42EP4 CDH10 CDH11 CDH5 CELF2 CFB
CFH CLMP COL13A1 COL16A1 COL4A5 CPA4 CSF3 CUL4B CXCL1 CXCL12 CXCL3 CXCL5 CXCL6 CXCL8 CYB561A3 CYGB CYP1B1 CYP2S1 DAW1 DCBLD2 DCN DPP4 DPY19L3 DSEL DTWD1
DUSP6 EFEMP1 EGFR EMP1 ENG EPAS1 EPB41L2 ESM1 EVC F2R F2RL1 F2RL2 FBLN2 FBXO32 FGL2 FLRT2 FTH1 FTL FUT8 GABRE GALNT5 GALNT7 GASK1B GBP3 GJA1
GLRX GM2A GNG11 GPRC5A GPX8 HDGF HEG1 HHIP HMCN1 HMOX1 ID2 IFITM2 IGFBP4 IGFBP6 IL1B IL1R1 IL33 IL6ST IRAK3 ISLR ITGB5 ITPR3 JADE2 JCAD JUN
KCTD12 LAMA2 LGALS3BP LIPA LIPG LPAR1 LPXN LRRC17 LTBP3 LYPD1 MCC MDFIC MEDAG MEIS1 MEST MGARP MGP MMP1 MMP14 MMP16 MMP2 MTSS1 MXD4 NAMPT NFIB
NFIX NFKBIZ NMNAT2 NPR3 NR3C1 NRP1 NUDT4 PAMR1 PAPPA PAPSS2 PBX1 PC PCDH10 PDE5A PDGFRA PDLIM1 PECAM1 PHLDA1 PI16 PID1 PIK3R2 PLAT PLEKHG5 PLIN2 PLK2
PLSCR1 PSD3 PTGES PTGIS PTGS1 PTGS2 PTPRB RAB13 RAC2 RALA RAP2B RDH10 RECQL RHOBTB3 RHOJ RPL34 SAMD9 SAT1 SCG2 SDC4 SEMA3C SEMA6D SERPINE2 SESN3 SFRP1
SFRP4 SH3BP1 SH3BP5 SHC3 SKI SLC16A2 SLC1A1 SLC22A23 SLC38A2 SLC39A1 SLC39A14 SLC44A1 SLC7A7 SLIT2 SMAD3 SMIM3 SOCS5 SOD2 SRPX STAT2 STC1 SULF2 SULT1A1 SVEP1 SYNPO
TBC1D9 TCF21 TEK TFPI TFPI2 TGFB2 TGFBR2 TGM2 THBS2 TIMP1 TLR4 TM4SF1 TMEM132A TMEM200A TNFAIP6 TNS3 TP53INP1 TRANK1 TRIB2 TRIM8 VEPH1 VIPR1 XG ZFHX4 ZFP36L1

Study: GSE77120
